AA-76-CL76_10uM
Homo sapiens, Harmonizome dataset NIBR DRUG-seq U2OS MoA Box Gene Expression Profiles

Dose=10uM, 2-(5-bromo-2-hydroxyphenyl)-6-methyl-4H-chromen-4-one targeting GABRA1, GABRA2, GABRA3, GABRA4, GABRA5, GABRA6 (Novartis, 1188139)

Link: https://pubchem.ncbi.nlm.nih.gov/compound/1188139
Set type: drug perturbation
Association: gene-drug perturbation associations by differential expression of gene following drug perturbation
Measurement: gene expression by RNA-seq

Increased expression (46):
S100A2, RPS14, UBC, MYL12B, MT1E, RPL18A, RPL37A, IL18, ROMO1, MLF2, RPL38, FAU, PSMB6, RPS15, GSTP1, TAGLN, S100A6, RPS27, COX8A, RPLP1, ATOX1, COX6B1, NOP16, EIF5AL1, RPLP2,
RPL35A, NDUFB10, SSR4, PRDX5, PYCR1, MICALL1, BAX, DNAI1, C19orf33, TGM2, MRPL52, ALPL, TRAP1, KRT17, HSPA8, TRIP6, NDUFA9, NDUFA11, SNRPD2, HMGA1, SNRPB

Decreased expression (5):
RRM2, MCM3, DHRS2, DNMT1, PKM
